Organism: Homo sapiens
Source: Enrichr library L1000 Kinase and GPCR Perturbations
Set type: genes differentially expressed after knockdown, knockout, mutation or overexpression of the named gene
Resource: https://clue.io/

Up-regulated or higher (300):
SHANK1 TRIM14 CBFA2T3 TBX1 TCF20 IL1A AR DENND1A ATP1B2 DUX4L8 COQ8B R3HCC1L HABP4 PTPN1 TNNI3K EMSY JMJD4 SH3BGR OAS2 OR10J1 CDHR5 VPS50 PTPRB NCR2 MAB21L1
HCG9 CBLL1 GJA5 CEBPE GRIK2 CRACDL GOLGB1 PDGFRB ZNF221 AP3S1 TNFRSF11B PGAP1 FAM117A RAB40A MYO3A CACNA1E TEX13A MFN2 TTLL5 NDUFS7 DRD3 RAP1A GNRH1 HTN1 NPRL2
GRIK1 EPCIP GSTT4 SLC66A3 HDC NEK11 CRYBB2 GAS8-AS1 KHDC4 SLC4A3 LCOR SOX14 PAX3 MORC1 EXOC1 S1PR5 CXCL11 GNA15 H4C1 BMP8B GRIN2B CCDC177 B3GALT1 ACADL MYH13
GAL ZFHX2 GRIA4 SSTR5 PNRC1 ARL3 INSL5 SMCP GPR32 GFM1 RAB11B CTAGE11P MAU2 WDR7 MPO SLC6A9 RO60 PDE6B MLLT1 PEX12 HK2 HNF4A UBA3 CLDN9 TAX1BP1
WNT3 RUNX1T1 ZSCAN32 ESRRB NAGA LRP5 SEC24D MAOB PPP1R37 OSBPL7 HLX BPY2 ADCY2 KANK1 DBP RUSF1 GHRHR SETMAR DENND1C CYP2U1 P2RX3 KRT31 HCAR3 ADAM11 LOXL3
SLC1A6 RAD50 RFX1 GABRB2 CHRNA4 TCEA2 PRR5L AVPR1A APOBR NDOR1 DNAJC17 CD2BP2 MSI1 KIR3DL1 TTC39A JPH2 KIF3B MGC12488 LRRN2 H4C13 MIR622 CACNB4 FRYL MAPK8IP3 OR1D2
GK2 REEP5 TWIST1 SIX5 CROCCP3 CCL27 APEX2 IL25 TMEM143 BCL2 LRIT1 EFHC2 SLC4A4 ITSN1 CPT2 OR2F1 NEB IFNB1 DYRK2 KIR2DL4 EWSR1 GCK TAF1B TTC22 ZNF345
EDEM1 ZBTB22 KISS1 PPP2R5E ACTMAP CLSPN GRIP1 NOVA2 SEPTIN8 CDADC1 GPR19 IQCK HS6ST1 BMP10 TMT1A KIF26B NME5 CHAD RSPH6A DNAH9 SLC8A2 CDH11 KCNA10 ZC3H7B KCND2
TRBV10-2 TRAPPC6A PPBPP2 ADCY1 BAIAP3 MAPK4 FN3K ADCYAP1 PDE11A TEP1 TAS2R8 DDO PGR IL9R TBR1 ST7L WDR41 SLITRK2 RBM12 LGALS13 CLDN17 MIER2 NR1H3 GRID2 CREBL2
MC3R NOS1 GNB1L AVPR2 WRNIP1 SIRPA MTRF1L HCN4 PDX1 TARS2 MINDY2 KCNJ16 CHRNG MYO15A DCUN1D2 PLXNB2 CCR3 OFD1 CBX2 FLJ20712 LINC01558 NGB IFT22 ADAM3A HBP1
OXSR1 MKRN7P KRT37 RPGRIP1 LONP2 CEP295 RBMXL2 PSG2 EVI5 DDX60 SMR3A FAM182A CABP2 ANKFY1 SPSB3 SNCB ZBED4 HESX1 CDKL3 DCLK2 FOXE3 GTPBP3 ARAP3 ALX3 WARS1
FMR1 USP53 NR2E3 HIGD1B KLHL12 ZIC3 PFKFB1 LOC220077 AKAP13 PROP1 CHAT SLC2A4 DLG3 SCRN3 IVD ADAMTS7 KLHL1 ATPAF2 MMP28 C19orf73 ZNF862 DNAJB5 POLI CADM3 SSPN

Down-regulated or lower (300):
SH3GL1, GET1, CYLC1, CYTH1, INTS15, CORO1C, SEPTIN6, RPSA, PNPLA6, WRAP53, MKI67, TOLLIP, CFL1, GEMIN2, PPA1, CLINT1, RNF126P1, NIPSNAP1, AEN, PRKDC, CCNE1, C11orf58, IL21, KCNJ6, STOML2,
CMPK1, MLEC, RPS2, RPS3, IGBP1, SOX15, NUBP2, RAN, RRS1, GCFC2, DDB2, FUZ, MSH6, MAMLD1, CCDC22, HR, CLASP1, GPATCH3, ITGAE, PPIEL, CELF2, ELK1, VLDLR, PTPRN, CARS1,
KPNA3, HOXB3, EEF1A1, CLPX, PPIH, C14orf93, PIGK, RPL39, ATP5MC1, AFTPH, SLC49A3, SRSF3, PSPN, RNF220, PIN4, RANBP6, ITPA, LOC100127972, RPS15, RNF38, TRPC1, VSIG10, AKAP12, FGB, MTMR14,
UXS1, KIAA0586, ARSD, TOM1, VPS37B, TMEM109, LDB2, TOP3A, ZMIZ2, PRDM16, HSPA12A, UXT, MED27, BBOX1, B4GALT4, INPP5J, RPS29, HOXC5, FBXL15, SMO, INPPL1, HNF1B, SV2B, SMYD5, RPS6KA4,
DPY19L1, RPS27, BORCS6, PTBP1, KIR2DS5, MAP2K2, SMARCAL1, HNRNPM, PIAS4, GIPC1, TM9SF4, ACTB, CACNB2, MRPS28, LSM3, RPL41, ASF1B, MRPL20, ASCC1, NRBF2, ATP5F1D, FBXW4P1, HSD17B10, TTC1, PSPC1,
URI1, LIMK1, PCNX1, PFN1, RNF7, RPLP0, ATP6V0B, TMEM50A, GMEB1, STAT2, CD5L, EDF1, PUF60, SLC35F6, ARID4B, MYL4, DTYMK, LRCH4, ANAPC1, NCAPH, CCDC85C, PTMA, NXT1, ABR, TTC12,
TIA1, RUNX2, MUL1, MINAR1, THADA, GABARAPL3, MCM10, COX6B1, SLC38A6, RRP7A, XPO4, CLCNKB, PAFAH1B3, RPL30, RFK, PLSCR1, CD33, MIPEP, CRY2, BBLN, SMARCD1, PSMG2, R3HCC1, RPLP1, BIRC5,
CABP5, ILK, ITGB5, DGKZ, SMNDC1, HGC6.3, COX4I1, SPDL1, SNRPC, PSMB6, ITGA10, GDE1, RPL13A, DDX46, DNAJB12, APBA1, RCE1, KYNU, RHPN1-AS1, COX7C, DOCK10, LLGL2, COQ2, LRAT, NRN1,
ELAVL2, TUBA1C, LINC02249, MYG1, ZNF484, PTGES3, CELSR3, MED8, KCNAB2, CRYGB, MRPS31, EEF1G, KAT5, CDC6, COPZ1, NONO, TIMELESS, AAR2, SEC61B, CHCHD3, HAAO, KLHL36, PRKAA2, STUB1, HAND1,
CHST3, UBE2NL, RNF8, METTL9, POLR3F, SLC35D2, S100A3, RPS17, NIF3L1, PAK4, EMC8, RPN1, SLC48A1, ABCG4, MAB21L2, WDR3, PHF24, E2F6, KSR1, DDX54, CCT4, HLA-DRB1, C5orf22, RAB14, DYNC1LI1,
DNAJC16, DHRS11, SLC6A15, TSSC4, G6PD, HKDC1, RPS19, PRSS8, SLCO2B1, BLMH, MYO1C, PSEN2, GLB1L2, RPS20, ATP1A3, NAPG, PGAM1, AP1G2, SLC9A5, ACTR1A, PROSER1, SH2B1, RPS8, MAPRE3, KATNB1,
SEC11A, LSM4, CMC2, AGMAT, PPP3CB, CORO2B, MLX, DLGAP2, CCR6, EIF3I, ABHD10, MIOS, MATN4, PDE8A, U2SURP, CYREN, PPIA, ACVR2A, RPS4X, TRAF3, ATF7IP, ZNHIT3, RPS23, USP32, HDAC4

Gene list: FFAR1 knockdown 96h A549
